Set: Drospirenone_CHP-212
Species: Homo sapiens
Database: Harmonizome dataset Tahoe Therapeutics Tahoe 100M Perturbation Atlas
Description: Drospirenone perturbation in CHP-212 cell line (Tahoe Therapeutics)
Set type: drug perturbation
Association: gene-drug perturbation associations by differential expression of gene following drug perturbation
Measurement: gene expression by RNA-seq

Increased expression (100):
EEF2, MYH9, VEGFA, AKAP12, VCL, MYCN, ACTG1, SLC6A6, SRRM2, NCOR2, HNRNPA1, NONO, UBR5, RPL3, DSCAM, ZMIZ1, LOC112694756, HSP90AB1, CRH, HSPA8, NFE2L1, DDIT4, PTMA, HNRNPA2B1, RPL19,
TPM1, NFKBIZ, PRKAR1A, VGF, RPL23, TLE4, LMNA, LUC7L3, SEPTIN9, ZSWIM6, NUMA1, EEF1A1, DST, EGR1, AMOTL1, EEF1G, SPTBN1, RPL4, RARA, ACTN1, APP, B2M, RPL37A, LPIN1, NPAS2,
HNRNPH1, SET, FAM107B, TIMP3, CEP250, FNBP1, PPFIBP1, KMT2D, PGK1, PDGFRB, ARGLU1, PLEC, RPL7, CNBP, TNIP1, TBX2, DHX38, FAM13A, KDM3A, HNRNPUL1, TRIB2, FUS, KDM6B, SUPT6H, HLA-C,
EIF1, SCRN1, HIVEP2, KDM4C, EIF3A, FLNA, RNF213, DBN1, NME2, STK38L, RPL35A, PFKP, PTTG1IP, ITPRID2, CTNND1, RACK1, RPS27, DUSP10, NDRG1, ADAR, SF3B1, SLC2A1, BNIP3, MEF2D, IGFBP3

Decreased expression (100):
- NRG1 (neuregulin 1)
- DDX1 (DEAD-box helicase 1)
- GAPDH (glyceraldehyde-3-phosphate dehydrogenase)
- GULP1 (GULP PTB domain containing engulfment adaptor 1)
- HSPA5 (heat shock protein family A (Hsp70) member 5)
- MBD5 (methyl-CpG binding domain protein 5)
- MEIS2 (Meis homeobox 2)
- LINGO2 (leucine rich repeat and Ig domain containing 2)
- LSAMP (limbic system associated membrane protein)
- LRFN5 (leucine rich repeat and fibronectin type III domain containing 5)
- SOS1 (SOS Ras/Rac guanine nucleotide exchange factor 1)
- NCAM2 (neural cell adhesion molecule 2)
- REV3L (REV3 like, DNA directed polymerase zeta catalytic subunit)
- RBMS3 (RNA binding motif single stranded interacting protein 3)
- COL3A1 (collagen type III alpha 1 chain)
- ZNF804A (zinc finger protein 804A)
- ZNF292 (zinc finger protein 292)
- SYT1 (synaptotagmin 1)
- JMJD1C (jumonji domain containing 1C)
- CD36 (CD36 molecule (CD36 blood group))
- DLC1 (DLC1 Rho GTPase activating protein)
- NALF1 (NALCN channel auxiliary factor 1)
- GPC5 (glypican 5)
- TOP2A (DNA topoisomerase II alpha)
- USP34 (ubiquitin specific peptidase 34)
- CACNA2D1 (calcium voltage-gated channel auxiliary subunit alpha2delta 1)
- ZBTB20 (zinc finger and BTB domain containing 20)
- CPED1 (cadherin like and PC-esterase domain containing 1)
- NPEPPS (aminopeptidase puromycin sensitive)
- COL4A5 (collagen type IV alpha 5 chain)
- ARID4B (AT-rich interaction domain 4B)
- TAF1D (TATA-box binding protein associated factor, RNA polymerase I subunit D)
- CADM2 (cell adhesion molecule 2)
- GARS1 (glycyl-tRNA synthetase 1)
- EXT1 (exostosin glycosyltransferase 1)
- PCDH9 (protocadherin 9)
- IARS1 (isoleucyl-tRNA synthetase 1)
- NBEA (neurobeachin)
- PLEKHA5 (pleckstrin homology domain containing A5)
- ADGRG6 (adhesion G protein-coupled receptor G6)
- CEMIP (cell migration inducing hyaluronidase 1)
- CCND1 (cyclin D1)
- SCD (stearoyl-CoA desaturase)
- GOLGA4 (golgin A4)
- RPS6KC1 (ribosomal protein S6 kinase C1)
- AP3B1 (adaptor related protein complex 3 subunit beta 1)
- ZMYM2 (zinc finger MYM-type containing 2)
- NEK7 (NIMA related kinase 7)
- BMPR2 (bone morphogenetic protein receptor type 2)
- VIM (vimentin)
- NAMPT (nicotinamide phosphoribosyltransferase)
- SCN9A (sodium voltage-gated channel alpha subunit 9)
- ACBD6 (acyl-CoA binding domain containing 6)
- SMURF2 (SMAD specific E3 ubiquitin protein ligase 2)
- ATRNL1 (attractin like 1)
- TAS2R14 (taste 2 receptor member 14)
- KDM2A (lysine demethylase 2A)
- PTPRD (protein tyrosine phosphatase receptor type D)
- AKT3 (AKT serine/threonine kinase 3)
- LCORL (ligand dependent nuclear receptor corepressor like)
- NUCKS1 (nuclear casein kinase and cyclin dependent kinase substrate 1)
- KLHL13 (kelch like family member 13)
- PTPN13 (protein tyrosine phosphatase non-receptor type 13)
- FHIT (fragile histidine triad diadenosine triphosphatase)
- LIMCH1 (LIM and calponin homology domains 1)
- MAPK10 (mitogen-activated protein kinase 10)
- SBF2 (SET binding factor 2)
- ANKS1B (ankyrin repeat and sterile alpha motif domain containing 1B)
- LRBA (LPS responsive beige-like anchor protein)
- FNDC3B (fibronectin type III domain containing 3B)
- PTK2 (protein tyrosine kinase 2)
- IER3 (immediate early response 3)
- TBC1D19 (TBC1 domain family member 19)
- IFI16 (interferon gamma inducible protein 16)
- MAP4 (microtubule associated protein 4)
- USP3 (ubiquitin specific peptidase 3)
- GNAS (GNAS complex locus)
- YME1L1 (YME1 like 1 ATPase)
- DSTN (destrin, actin depolymerizing factor)
- THSD4 (thrombospondin type 1 domain containing 4)
- PDE4D (phosphodiesterase 4D)
- PDIA3 (protein disulfide isomerase family A member 3)
- TNRC6B (trinucleotide repeat containing adaptor 6B)
- CEP95 (centrosomal protein 95)
- RAI14 (retinoic acid induced 14)
- ZFR (zinc finger RNA binding protein)
- RHOBTB3 (Rho related BTB domain containing 3)
- PRR11 (proline rich 11)
- UNC5C (unc-5 netrin receptor C)
- HIF1A (hypoxia inducible factor 1 subunit alpha)
- PNPT1 (polyribonucleotide nucleotidyltransferase 1)
- CDC27 (cell division cycle 27)
- HIP1 (huntingtin interacting protein 1)
- FRMD4A (FERM domain containing 4A)
- NFAT5 (nuclear factor of activated T cells 5)
- SSBP2 (single stranded DNA binding protein 2)
- EDEM3 (ER degradation enhancing alpha-mannosidase like protein 3)
- LMAN1 (lectin, mannose binding 1)
- MTDH (metadherin)
- ERBIN (erbb2 interacting protein)
